CPC006 HA1E 24H-rg 108-80.0
Homo sapiens, Enrichr library LINCS L1000 Chem Pert

Set type: genes differentially expressed after treatment with a drug or compound
Resource: https://clue.io/

Up-regulated or higher (45):
ADGRG1, AP2S1, AQP9, ARFGAP1, CAPG, CDH3, COCH, CXCR4, CYP39A1, ENDOU, FAM234B, HEXIM1, IL12A, IL6ST, INO80B, INTS9, ITGA1, KCNF1, KDM4A, KERA, KNG1, KRIT1, LHX1, MDN1, MPP3,
NCR1, NPAT, NRTN, OSBPL7, PARM1, PGAM1, PMS2P5, POLR2I, PROM1, RAB11FIP2, RB1, RPS6KB1, SEC23A, SERPINA6, SPICE1, ST8SIA3, TBC1D1, VAMP2, WASHC3, ZNF132

Down-regulated or lower (11):
ABCF3, ADO, DHRS2, DPT, EDA, PHKG2, SOX11, ST3GAL5, TIPARP, TRAPPC3, VPS28
